Organism: Homo sapiens
Source: Harmonizome dataset LINCS L1000 CMAP Signatures of Differentially Expressed Genes for Small Molecules
Set type: small molecule perturbation
Association: gene-small molecule associations by differential expression of gene following small molecule perturbation
Measurement: gene expression by L1000 assay

Increased expression (83):
- 1060P11.3
- ALDH1A1 (aldehyde dehydrogenase 1 family member A1)
- ALDH1A3 (aldehyde dehydrogenase 1 family member A3)
- CD55 (CD55 molecule (Cromer blood group))
- CDKN1A (cyclin dependent kinase inhibitor 1A)
- CES1 (carboxylesterase 1)
- COL10A1 (collagen type X alpha 1 chain)
- CTSH (cathepsin H)
- CTSK (cathepsin K)
- CYP1B1 (cytochrome P450 family 1 subfamily B member 1)
- CYP51A1 (cytochrome P450 family 51 subfamily A member 1)
- DCN (decorin)
- DDIT4 (DNA damage inducible transcript 4)
- DDX3Y (DEAD-box helicase 3 Y-linked)
- DHCR24 (24-dehydrocholesterol reductase)
- DHCR7 (7-dehydrocholesterol reductase)
- DMBT1 (deleted in malignant brain tumors 1)
- DSP (desmoplakin)
- DUSP4 (dual specificity phosphatase 4)
- EBP (EBP cholestenol delta-isomerase)
- EDNRA (endothelin receptor type A)
- ELF3 (E74 like ETS transcription factor 3)
- ELOVL6 (ELOVL fatty acid elongase 6)
- EPS8 (EGFR pathway substrate 8, signaling adaptor)
- ETV1 (ETS variant transcription factor 1)
- FABP4 (fatty acid binding protein 4)
- FADS1 (fatty acid desaturase 1)
- FAP (fibroblast activation protein alpha)
- FBN2 (fibrillin 2)
- FDFT1 (farnesyl-diphosphate farnesyltransferase 1)
- FDPS (farnesyl diphosphate synthase)
- FGFR1 (fibroblast growth factor receptor 1)
- FGFR4 (fibroblast growth factor receptor 4)
- G0S2 (G0/G1 switch 2)
- G6PD (glucose-6-phosphate dehydrogenase)
- GDF15 (growth differentiation factor 15)
- GLRX (glutaredoxin)
- GNPDA1 (glucosamine-6-phosphate deaminase 1)
- GOLGA8A (golgin A8 family member A)
- GPNMB (glycoprotein nmb)
- GRN (granulin precursor)
- HMGCR (3-hydroxy-3-methylglutaryl-CoA reductase)
- HMGCS1 (3-hydroxy-3-methylglutaryl-CoA synthase 1)
- HMOX1 (heme oxygenase 1)
- IDI1 (isopentenyl-diphosphate delta isomerase 1)
- IFITM1 (interferon induced transmembrane protein 1)
- IFITM3 (interferon induced transmembrane protein 3)
- INHBA (inhibin subunit beta A)
- INSIG1 (insulin induced gene 1)
- IRS2 (insulin receptor substrate 2)
- ISLR (immunoglobulin superfamily containing leucine rich repeat)
- ITGB5 (integrin subunit beta 5)
- KDM5D (lysine demethylase 5D)
- KYNU (kynureninase)
- LAMA2 (laminin subunit alpha 2)
- LDLR (low density lipoprotein receptor)
- LIPA (lipase A, lysosomal acid type)
- LSS (lanosterol synthase)
- MMP11 (matrix metallopeptidase 11)
- MMP7 (matrix metallopeptidase 7)
- MSMO1 (methylsterol monooxygenase 1)
- NEU1 (neuraminidase 1)
- NSDHL (NAD(P) dependent 3-beta-hydroxysteroid dehydrogenase NSDHL)
- PLXNC1 (plexin C1)
- PPARD (peroxisome proliferator activated receptor delta)
- PTPRK (protein tyrosine phosphatase receptor type K)
- QPCT (glutaminyl-peptide cyclotransferase)
- RARRES2 (retinoic acid receptor responder 2)
- RPS4Y1 (ribosomal protein S4 Y-linked 1)
- SC5D (sterol-C5-desaturase)
- SIRPA (signal regulatory protein alpha)
- SPP1 (secreted phosphoprotein 1)
- SQLE (squalene epoxidase)
- SQSTM1 (sequestosome 1)
- TFAP2B (transcription factor AP-2 beta)
- TGFBR3 (transforming growth factor beta receptor 3)
- THBS2 (thrombospondin 2)
- TMEM97 (transmembrane protein 97)
- TMT1A (thiol methyltransferase 1A)
- TSC22D3 (TSC22 domain family member 3)
- VAT1 (vesicle amine transport 1)
- VCAN (versican)
- ZFP36L1 (ZFP36 like 1 zinc finger CCCH-type)

Decreased expression (45):
GLIPR1 BZW2 SLC26A3 CDH1 LOX RCAN1 TMSB15A SLC35F2 EPHA3 DLC1 ADIRF UCHL1 CYCS PLOD2 SERPINE1 G3BP1 CLIC3 P4HA2 BNIP3 BIRC3 F2RL1 FXYD3 CCL2 KLF4 SUPV3L1
XIST EEF1A2 TCF4 DCT MYBPC1 FSD1 DSC2 CRIM1 RGS5 NTRK2 ENPP2 MAOA EIF5A NFKBIA SLC26A2 PTX3 ID1 NDRG1 H1-2 CFLAR

Gene set: BRD-A19195498_TRIMIPRAMINE MALEATE_HA1E_24.0_h_10.0_um
